BRD-K36363294_I-BET151_A375_24_h_0.04_um
Homo sapiens, Harmonizome dataset LINCS L1000 CMAP Signatures of Differentially Expressed Genes for Small Molecules

Set type: small molecule perturbation
Association: gene-small molecule associations by differential expression of gene following small molecule perturbation
Measurement: gene expression by L1000 assay

Increased expression (38):
- TFF1 (trefoil factor 1)
- CALM1 (calmodulin 1)
- AMMECR1 (AMMECR nuclear protein 1)
- GALNT3 (polypeptide N-acetylgalactosaminyltransferase 3)
- ID2 (inhibitor of DNA binding 2)
- CORO1C (coronin 1C)
- CKM (creatine kinase, M-type)
- TNNC1 (troponin C1, slow skeletal and cardiac type)
- SLN (sarcolipin)
- EGR2 (early growth response 2)
- UCHL1 (ubiquitin C-terminal hydrolase L1)
- MEF2C (myocyte enhancer factor 2C)
- DPYSL2 (dihydropyrimidinase like 2)
- CD24 (CD24 molecule)
- ALDOA (aldolase, fructose-bisphosphate A)
- YWHAZ (tyrosine 3-monooxygenase/tryptophan 5-monooxygenase activation protein zeta)
- TOB1 (transducer of ERBB2, 1)
- PIK3CD (phosphatidylinositol-4,5-bisphosphate 3-kinase catalytic subunit delta)
- CCDC85B (coiled-coil domain containing 85B)
- KRT19 (keratin 19)
- GPX2 (glutathione peroxidase 2)
- AKAP13 (A-kinase anchoring protein 13)
- SPRR3 (small proline rich protein 3)
- CSRP2 (cysteine and glycine rich protein 2)
- LAGE3 (L antigen family member 3)
- SERPINE1 (serpin family E member 1)
- GSTM3 (glutathione S-transferase mu 3)
- PIK3CA (phosphatidylinositol-4,5-bisphosphate 3-kinase catalytic subunit alpha)
- SPINT2 (serine peptidase inhibitor, Kunitz type 2)
- NEB (nebulin)
- KPNA2 (karyopherin subunit alpha 2)
- MMP7 (matrix metallopeptidase 7)
- NQO1 (NAD(P)H quinone dehydrogenase 1)
- LCN2 (lipocalin 2)
- KRT13 (keratin 13)
- 1060P11.3
- ENO1 (enolase 1)
- EFNB2 (ephrin B2)

Decreased expression (42):
- IFITM3 (interferon induced transmembrane protein 3)
- LTF (lactotransferrin)
- PSMB8 (proteasome 20S subunit beta 8)
- XIST (X inactive specific transcript)
- BPHL (biphenyl hydrolase like)
- COL3A1 (collagen type III alpha 1 chain)
- IGFBP7 (insulin like growth factor binding protein 7)
- COL1A2 (collagen type I alpha 2 chain)
- TNS3 (tensin 3)
- MT1F (metallothionein 1F)
- PNO1 (partner of NOB1 homolog)
- SMPDL3A (sphingomyelin phosphodiesterase acid like 3A)
- PTPRN2 (protein tyrosine phosphatase receptor type N2)
- MAPT (microtubule associated protein tau)
- CITED2 (Cbp/p300 interacting transactivator with ED-rich tail 2)
- IGF1R (insulin like growth factor 1 receptor)
- MT1E (metallothionein 1E)
- MAB21L2 (mab-21 like 2)
- OXA1L (OXA1L mitochondrial inner membrane insertase)
- CFB (complement factor B)
- FN1 (fibronectin 1)
- IFITM1 (interferon induced transmembrane protein 1)
- SPR (sepiapterin reductase)
- TSC22D1 (TSC22 domain family member 1)
- COLEC12 (collectin subfamily member 12)
- LYPLA1 (lysophospholipase 1)
- C1S (complement C1s)
- NNMT (nicotinamide N-methyltransferase)
- CLEC2B (C-type lectin domain family 2 member B)
- SERPING1 (serpin family G member 1)
- GUSBP11 (GUSB pseudogene 11)
- SORD (sorbitol dehydrogenase)
- SERPINB2 (serpin family B member 2)
- BEX1 (brain expressed X-linked 1)
- IGLL3P (immunoglobulin lambda like polypeptide 3, pseudogene)
- ANPEP (alanyl aminopeptidase, membrane)
- LMO3 (LIM domain only 3)
- RGS5 (regulator of G protein signaling 5)
- IGL (immunoglobulin lambda locus)
- JADE2 (jade family PHD finger 2)
- GATM (glycine amidinotransferase)
- TIMP3 (TIMP metallopeptidase inhibitor 3)
